# Peyer Patch Naive Center GSE98086 1

Organism: Mus musculus
Source: Enrichr library RNAseq Automatic GEO Signatures Mouse
Set type: genes differentially expressed between conditions of a GEO RNA-seq study

Up-regulated or higher (250):
Abr, Ada, Adam9, Akap12, Akt1, Anp32b, Anp32e, Anxa2, Apobec1, Arhgap11a, Arhgap19, Arhgef12, Arid3a, Arl5a, Asf1b, Atad2, Atad5, Aurkb, Azin1, Basp1, Bcl6, Bcl7a, Bicra, Birc5, Brca1,
Btnl2, Bub1b, Bzw2, C2cd2l, Cacna1d, Cacna1h, Cbx3, Cbx5, Cbx6, Ccdc88b, Ccna2, Ccnb1, Ccnd3, Ccnf, Ccp110, Cdc20, Cdc25b, Cdc45, Cdca3, Cdca7, Cdca7l, Cdca8, Cdkn2c, Cecr2, Cenpe,
Cep164, Chaf1a, Cip2a, Clip2, Cmpk1, Cnst, Cpne5, Cpsf2, Cyfip2, Dbf4, Dcaf12, Dck, Ddx19a, Dek, Cit, Dhfr, Dlgap5, Dnmt1, Dstn, Dut, E2f1, E2f2, Efnb1, Ehd3, Eif5a2,
Enpp1, Erp44, Ezh2, Fas, Fen1, Fgd6, Fignl1, Foxm1, Fut8, Glrx3, Gm13237, H2ax, H2az1, H2az2, Havcr1, Hells, Helq, Hipk3, Hjurp, Hmces, Hmgb1, Hmgb2, Hmgn2, Hmmr, Hnrnpab,
Hpf1, Hpse, Hspa2, Dap, Ift22, Igha, Ildr1, Incenp, Itgb3, Jchain, Kif22, Kif23, Klhl6, Knl1, Knstrn, Kpna2, Ksr1, Lacc1, Lig1, Lmnb1, Lpin2, Lpp, Ly75, Mad2l1, Mapre2,
Mbd2, Mbd4, Mcm2, Mcm3, Mcm4, Mcm5, Mcm6, Mcm7, Mef2b, Miga1, Mki67, Mms22l, Mns1, Mprip, Msh3, Msh6, Mta1, Mtf2, Mtmr14, Mtss1, Mybl1, Mybl2, Naa40, Nap1l1, Nasp,
Ncapd2, Ncapd3, Ncapg2, Ncaph, Ndc1, Neil1, Nek2, Net1, Nmral1, Nsd2, Nucks1, Nuggc, Optn, Otub2, Oxct1, Pafah1b3, Parp8, Pclaf, Pcna, Pdzd2, Phf19, Phf6, Pidd1, Pim1, Pitpnc1,
Plk1, Plk4, Plxnb2, Pnkd, Pola1, Pola2, Pole, Polh, Pou2af1, Ppil1, Ppp4r2, Prc1, Prim1, Psat1, Psip1, Racgap1, Rad21, Rassf6, Rbbp7, Rbl1, Rcc1, Rere, Rev1, Rfc5, Rfwd3,
Rnf121, Rrm1, Rrm2, S1pr2, Sae1, Scimp, Sema7a, Sh2b2, Slamf7, Slbp, Rfc1, Slc25a4, Slc41a2, Smarca4, Smarcc1, Smc1a, Smc2, Smc4, Ssbp3, Stmn1, Stxbp1, Suz12, Sypl1, Tacc3, Tedc1,
Tfdp1, Timeless, Tipin, Tk1, Tmem131, Tmem201, Tmpo, Top1, Top2a, Topbp1, Tpi1, Tpx2, Tuba1b, Tubb5, Txn1, Ube2j1, Ube2s, Uchl3, Uck2, Uhrf1, Wdhd1, Wee1, Xrcc1, Rad51, Zbtb38

Down-regulated or lower (250):
Samd9l, Il10ra, Gns, Arhgap4, Psap, Lpcat1, Abca1, Snx2, Ncf1, Sh2d2a, Gvin4, H2-Eb2, Dock10, Filip1l, Notch2, Tk2, Il4ra, Slc17a9, Prkd2, Cytip, Ifi209, Btg1, Trim30b, Acap1, Pdcd4,
Gimap6, Il27ra, Cd55, Cnr2, Cmtm6, Cd47, Ifi203, Cr2, Treml2, Sbk1, Galnt6, Rigi, Cbx7, Vasp, Gpr183, Vim, Gm20605, Ifnar1, Gimap5, Ceacam1, Arap2, Bcl2, B2m, AB124611, Ppp3ca,
Kctd12, Gucd1, Arhgef18, Icosl, Mylip, Calhm2, Fcrla, Fcrl1, Tm6sf1, Csnk1g3, Tgfbr2, Arhgap9, Sh3bp2, Txnip, Irf4, Foxo3, Lgals8, Tmem123, 9930111J21Rik2, Add3, Tle3, Ikbkb, H2-Q10, P2ry10, Setd1b, Arhgef3,
Pml, Cacna1i, Fbxl12, B3gnt5, Morc3, Cyth4, Ighm, Plcb2, Hexb, Bank1, Pdia4, Add1, Slc44a2, Esyt1, Dennd5a, Etv3, Tmod3, Rara, Tspan32, Zfp652, Sting1, S1pr4, Ccr6, H2-Q6, Cyb561a3,
Tnfrsf13b, Slfn2, Fcer2a, Cd72, Cd84, Scd1, Itm2b, Tlr1, Gsdmd, Dgka, Fcmr, B4galnt1, Selplg, Irf9, S1pr1, Zfp318, Il2rg, Stk10, Nrros, Shisa5, Aff1, Mllt6, Ssh1, H2-Q7, Ldb1,
Myl12b, Tmc6, Ptpn6, Adgre5, Zmynd11, Ms4a4c, Capg, Rnf167, Hexa, Snn, Rasgrp2, Stk17b, Ski, Atp6ap1, Dusp7, Rhbdf2, H2-K1, Adam19, Emp3, Cdc42se1, Ptprj, Iqsec1, Ifngr2, Serpinb1a, Arrb1,
Unc93b1, Acp5, Fam43a, Stat6, Cd37, Gimap4, Tbc1d10c, Lbh, Trim34a, Cnn3, Sdc4, Ugcg, Macir, Rin3, Zdhhc18, Zfp36, Ncf4, Tcp11l2, Pxdc1, Phf1, Kdm6b, Camkk1, Irak2, H2-Aa, Fgd2,
Ralgps2, Rassf5, Zbtb18, Ppp1r9b, Rb1, H2-Q5, Gpr174, Hck, Jarid2, Ighd, Ctsc, Marcks, Tapbp, Sema4b, Chd2, Sla, Il10rb, Cd274, Rasal3, Map3k1, Iglc2, Hvcn1, Evi2b, Gimap3, Ier5,
Ly6d, Cdkn1b, Mapk11, Satb1, Gvin3, Napsa, Arap1, Gimap1, Dusp4, Cmah, Anxa6, Gimap8, Clcf1, Zfp831, Irf2bpl, Rasgef1b, Ripor2, Cyp4f18, Tesk1, Klf13, Pecam1, Hhex, Man1a, Fam169b, Sell,
Ephx1, Rhobtb2, Scml4, H2-D1, Cd38, Themis2, Card6, Ly6e, Gm2a, Aff3, Ctss, Egr3, Mndal, Ahdc1, Slc25a37, Itgb7, Atp10d, Nfkb1, Rbms1, Foxp1, Abcg1, Chd3, Ier2, Pxk

Study: GSE98086
